Organism: Homo sapiens
Source: Enrichr library LINCS L1000 Chem Pert
Set type: genes differentially expressed after treatment with a drug or compound
Resource: https://clue.io/

Up-regulated or higher (68):
ACTL8, AGK, AKIRIN2-AS1, ALDH1A2, ANGPT2, AOX1, AP3S2, APMAP, APOOL, ASPN, ATP2A3, ATP2B2, ATP2C1, ATP5PO, ATP6V0A1, AURKA, BHLHE40, CA14, CDC14B, CDK13, COCH, CPSF7, CRIM1, CSNK1G1, CTTN,
CXCL2, CYTH1, DIAPH1, DKFZP434A062, DPF2, DPT, DTNB, E2F3, ENPP1, FZD1, GAPDH, GATA2, HLA-DRA, IL16, INTS9, IPO9, ISG20L2, ITGA2, ITGA2B, ITGA4, KANSL2, KLHL26, KRT31, LHCGR, MACO1,
MSX1, NCR1, NPAS1, NPRL3, NRG1, NRIP3, POLR2I, PSMF1, SMG7-AS1, SOS2, SYNRG, TAOK2, TAPBPL, TBC1D1, TMEM230, VAMP1, VIPAS39, ZKSCAN4

Down-regulated or lower (31):
- ALDH3A2 (aldehyde dehydrogenase 3 family member A2)
- BMP15 (bone morphogenetic protein 15)
- UBQLN2 (ubiquilin 2)
- ATF4 (activating transcription factor 4)
- GTF2E2 (general transcription factor IIE subunit 2)
- DR1 (down-regulator of transcription 1)
- XBP1 (X-box binding protein 1)
- CLN8 (CLN8 transmembrane ER and ERGIC protein)
- DTX3 (deltex E3 ubiquitin ligase 3)
- NOS2 (nitric oxide synthase 2)
- AASS (aminoadipate-semialdehyde synthase)
- CDC20 (cell division cycle 20)
- ZZEF1 (zinc finger ZZ-type and EF-hand domain containing 1)
- ACYP2 (acylphosphatase 2)
- ZYX (zyxin)
- ZSCAN12 (zinc finger and SCAN domain containing 12)
- ZSCAN16 (zinc finger and SCAN domain containing 16)
- CHD7 (chromodomain helicase DNA binding protein 7)
- RNH1 (ribonuclease/angiogenin inhibitor 1)
- ATXN2L (ataxin 2 like)
- CLDN7 (claudin 7)
- BTG3 (BTG anti-proliferation factor 3)
- CACYBP (calcyclin binding protein)
- DSG2 (desmoglein 2)
- DYNLL1 (dynein light chain LC8-type 1)
- BCR (BCR activator of RhoGEF and GTPase)
- DOCK6 (dedicator of cytokinesis 6)
- GADD45B (growth arrest and DNA damage inducible beta)
- ARID5B (AT-rich interaction domain 5B)
- STIMATE (STIM activating enhancer)
- RAP1GAP (RAP1 GTPase activating protein)

Gene set: CPC004 HA1E 24H-BRD-K77830450 (forskolin)-10.0
